# GTSF1

Organism: Homo sapiens
Source: Harmonizome dataset LINCS L1000 CMAP CRISPR Knockout Consensus Signatures
Set type: gene perturbation
Association: gene-gene associations by differential expression of gene A following perturbation of gene B
Measurement: gene expression by L1000 assay

gametocyte specific factor 1.  (NCBI Entrez Gene Database, 121355)

Increased expression (250):
HSPB1, CLIC5, SSBP2, PFKFB3, TUBB2B, FABP1, XIC, PCDH9, IGFBP2, ACKR3, MT1X, PLS3, CCN2, RRAGA, GRIA2, ADM, ADD3, CFI, LUM, MT1H, MECOM, ANXA1, CXCL12, FGFR1, RND3,
PDGFRA, CYP4B1, ECM1, C14orf132, GRAMD1C, TOX, SYBU, PCK1, MT1G, AOC1, SCD5, PLIN2, GBE1, SRPX2, TCIM, OPHN1, DOK5, RCAN1, PTCH1, WEE1, MTUS1, EIF5A, RUBCNL, ADIRF, ROBO1,
FGF1, MME, PRAME, NEBL, GPM6B, CLC, CSRP2, DCN, MEOX2, SPRY2, AGTR1, GBP2, HEPH, MT1F, IFI27, TXLNA, PITX3, KRT20, MAB21L2, SOD1, BAMBI, AUTS2, ID3, SCGB2A1, CXCL14,
ALDOB, MBOAT7, PPP2R2B, ADGRL2, MNAT1, SEMA5A, ERAP1, UGT2B17, ZNF281, PUM3, LOXL2, SLC75A1, NRCAM, CDH17, GAP43, EPB41L4B, MSLN, MT1HL1, CA12, OLFML3, DACH1, NAV2, UCHL1, HSPA2, CLU,
CRP, SLCO1B3, PELI1, LRP4, HILPDA, PCOLCE, MT1E, DST, PTPRD, CRABP2, STAT3, GJA1, CLTB, TAC1, CEMIP, NES, OXTR, PTPRZ1, C1S, SELENBP1, MGLL, MT2A, PLAT, BDH2, ATP1B3,
LEPROT, RHOBTB3, GBA1LP, OLFM4, GRAMD2B, LGALS4, GBP1, ID4, ELOVL2, PRODH, CDO1, ABLIM1, GPA33, SLC26A3, EMP1, ID1, IL1R1, RECK, SMAD2, HTR2B, MEP1A, MPPED2, KANK1, GCH1, LRRN3,
RCN2, ADH1B, CHAC1, BMP7, SYT11, KLK10, CALB1, ISG20, SAMD4A, SEPTIN11, VCP, XK, TPBG, ALDH5A1, TBX3, LAMB1, TFRC, NDUFV2, UGT2B15, PMP2, STOM, ADH1C, IL33R, EGR3, SWAP70,
OGN, EPHB2, ABCA8, ATF3, BAG1, CRABP1, CELF2, ABCB1, TMEM14A, OLFML2A, DYNLL1, SRPX, VCL, PAMR1, CHD7, SPRED2, FOCAD, PHLDA1, PLTP, TLE1, RPP40, NLGN4X, SEMA6A, COL14A1, MYO1B,
NAT2, PDLIM4, SRGN, BTG3, ZEB1, MMP3, EPHX2, BMP2, PDZD2, BACH2, MID1, ISLR, HOMER1, MMP12, RHBDF1, UPF3B, PSAT1, NID1, CDH2, SPINK4, MATN2, XPNPEP1, EFEMP1, NME1, CBS,
TRAF5, CDH1, RELN, HSD11B2, MEN1, HSPA1A, DMD, EHD3, PRSS12, FNBP1L, LIMCH1, FABP5, PLPPR4, METRN, AOPEP, TMEM176B, HOXB7, ALB, INHBE, UGT2B4, IKBKE, TUBB2A, DNAJA1, ESR1, COL5A2

Decreased expression (250):
LTF, HMGCS1, ADO, PROM1, COG7, TACSTD2, CSTA, LGALS2, LYZ, CPVL, ZNF652, ENC1, PIP, AKAP8, RPS4Y1, KYNU, TMSB15A, AGR2, MICAL2, CNPY3, NKX3-1, NPIPB3, SKAP2, MUC5B, PLN,
DEPTOR, MGP, MSMB, NUSAP1, ZNF91, ABCC3, RAP1GAP2, S100A2, G6PD, DMBT1, DEGS1, ACTG2, MNDA, NIBAN1, LST1, CENPU, MARCHF1, SH3BGRL, DES, SPARCL1, FABP7, FGL2, SLC47A1, COQ8A, RNF167,
SHTN1, CD84, CLEC7A, KRT7, DLK1, SC5D, APOD, PDZK1IP1, REEP1, CD52, CD37, ITPR1, COPS7A, HS3ST1, SVIL, PAN2, CX3CR1, HS2ST1, CADPS2, COCH, TGFB1, MYH11, ZNF430, ACTA1, NUPR1,
RBM3, FABP4, PDGFC, BIN2, PLAAT3, FCER1G, PRR4, ITGAM, NKX2-2, ZBTB18, POMZP3, MSMO1, HYOU1, IGSF6, TGM2, CLEC4A, CD86, IL10RA, FGR, MS4A6A, AHR, LSP1, KMO, TPM4, RADX,
PHB2, PRKCB, PTK2, LAT2, MYO1F, EPS8, ADAT1, IDI1, CCNE2, YBX3, MB, CDC20, SLC15A2, CA2, GSTP1, EFHD2, TREM2, MAZ, SPATS2, HERPUD1, TFEC, FUCA1, CLEC10A, PDLIM3, DAZAP2,
SLC12A8, SRC, GPR65, RPS26, ADCY2, LY86, CD8A, OAZ3, XCL1, DOP1B, MEA1, RNASE6, KCTD12, H2AX, MAGEB2, PXN, CCL13, CKM, TOX3, SAMHD1, RNF125, ITGAE, TNFSF13, HOXC6, PRKACA,
ACTN2, IFT122, NRGN, CRYM, ITGAL, SFTPA2, SRPRA, BCL7B, CSGALNACT1, CCR2, PHACTR2, TAGLN, NQO2, RIN3, HLA-A, PGC, TPSAB1, TLK2, FPR3, CD48, SNX10, MGAT4A, AKR1B1, PLAAT4, RSL1D1,
FN1, H2AZ2, CCNB1IP1, HAUS7, GPX3, BTK, RNF128, ELP5, GSDME, ID2, LPAR6, PYCARD, IL27RA, R3HDM2, CORO2A, IRAK1, ALDH3A1, ANXA6, ABHD17A, RETREG2, TRAPPC3, ACTA2, IDE, ZNF136, GLB1L2,
PLA2G7, CREB3L2, GNMT, PLBD1, FXYD2, SLC37A4, FOXC1, WFDC2, MAPKAPK3, TPK1, SLC7A7, MMP7, KLF2, TTN, PLEK2, ABCB6, KIF3B, FHL1, SLPI, GANAB, NAIP, KDM5D, COL11A1, MRPL57, CITED2,
ARRB2, ATP8B1, GZMK, TRAPPC2L, STATH, NVL, MS4A4A, CALML5, A2M, AIF1, MUC5AC, DEAF1, NCF2, CYP51A1, CSF2RA, CNN1, CTSS, TFF1, CD1C, METTL9, TNFAIP3, TMBIM4, CARD9, PEG3, TADA2A

Link: https://ncbi.nlm.nih.gov/gene/121355
